Perturbed factor: PTBP1 (DataSet_02_07)
Species: Homo sapiens
Database: KnockTF
Method: differential expression after knockdown or knockout of a transcription factor or cofactor; direction is not given

Most changed genes, in the source's order (500):
PIGY, ZIC1, LSP1, MYH11, ADAMTSL3, A1CF, CHRFAM7A, SLC25A27, DPEP1, CCR6, TPO, PAWR, FRY, FGFR2, MMP2, ACSS3, ADAMTS17, PRTG, CHST5, IYD, IL5RA, PRDM16, ENPP6, CD101, SNORA40,
CEACAM1, RNF125, SLC9A9, CLDN16, ORM1, C1orf21, MCF2L, NTRK3, SIRPB2, HAL, C8orf74, TMEM221, NINL, GRAMD1C, CGB7, SERPINA5, ANO2, ALDH3B2, CABLES1, ANKS1B, ATP1A2, NT5E, CPM, LGR5, C1orf115,
NLRC3, ATL1, MUSTN1, TRIM60, ESRP1, SLC4A9, SRPK3, LOC100240735, PRSS23, GBP1, NLRP7, APOC3, ARAP2, MYO10, NRG2, EPHA10, SERPINA11, HLA-A, GNGT1, MYL11, SEMA3G, SAA4, BMP4, RAPGEF4, GPX5,
GDAP1L1, PPP1R14D, MGLL, NRP1, TMEM163, CNTNAP4, ARSI, MATN3, SLC26A3, MMEL1, XG, GFPT2, RHBG, NR5A1, KANK3, HES2, LINC03124, ARHGAP10, SOX9, CYP1A1, SLC18A2, ZNF483, TMEM121B, APCDD1L, LCN8,
AHSG, BHMT, ZFP28, CALD1, ITGAL, NR1H4, RGS9, KIAA1217, RGS18, BANK1, PPP1R3A, ANKK1, IQCF3, IL1B, IL1RN, KIR3DL3, FGD4, CCN2, GREB1, SACK1E, LRIG3, IGFBP3, CACNA1C, HKDC1, ATP2B2,
SLC30A2, FBLIM1, ROBO1, CHST6, SULT1C2, GSTA2, H3C6, APOB, WWTR1, RAB17, STYK1, PRG3, SAMD3, PCBP3, ADH4, LOC440173, DLEC1, GLI3, CCN6, HAVCR1, EPHB2, ADAD2, NSG2, KRT73, SERPINA6,
AKNAD1, CAV1, MYO1B, ZNF667, RGL3, LOXL1, CES4A, SLAMF9, OLFML2B, ONECUT1, ACSM2B, CYP4F3, MFAP3L, ARC, CALCR, EBI3, NECAB1, TRIM54, CDK15, RGL1, DENND2D, WDR64, SPATA18, MYOZ3, KRT15,
ZHX2, LINC02908, ELAVL3, ARHGEF33, ADRA2B, KCNG1, MRGPRE, EPSTI1, ST14, CAPNS2, RASGRF1, IGFBP1, FARP1, PEDS1-UBE2V1, FXYD7, SERPINA1, SEC14L2, ABHD1, ZP1, PDE1C, ZC3H11D, AKR1B10, DKFZp434J0226, ITIH2, DUOXA1,
SEPTIN12, SAMD11, NRSN1, KLK7, SDR9C7, SIGLEC14, CTSO, LOC93432, H1-0, MOGAT3, ADAP2, CETP, MRO, PLAAT5, TMEM207, ELF3, PTBP2, GPC3, DPPA4, FBN3, C8G, ZFR2, SPACA3, CPA2, ACTC1,
APOH, SULT2B1, TDRD6, OAZ3, LYPD5, DNAAF8, CORIN, A2M, FBLN1, ADA2, AHR, HOXD13, MYO5C, NTS, DSC3, KCNMB4, YAP1, RNF113B, VASH2, C2orf81, SLC6A20, PLD4, ZNF610, GRAMD2A, SATB1,
SULF2, GPR20, LHX1, PPP1R1C, ARSD, NMB, AGT, VEGFD, LRFN5, TLN2, LRRC70, TCF7L1, TFF1, FXYD4, CRLF1, LGSN, CLSTN2, PKD1L1, UGT2B7, IGF2, IL5, ACOX2, CHRNB4, APOA2, TNS4,
MT4, ZSCAN10, TTLL9, PTPN14, JAM2, GSDMA, PCDHA1, ORM2, CES1P1, GDF2, AMBP, SAMD9L, APP, LTF, GPX3, FGA, SNCAIP, BIK, PRKCG, COL2A1, CAGE1, A2ML1, ARHGEF37, GTF2A1L, PAPPA2,
C4BPA, ADAMTS16, C20orf144, PAX5, GNAO1, TPRN, B3GAT1, PSD3, MIA, LBP, COL27A1, RPL23P8, LIPC, MLLT3, DPYS, SLC26A4, MGC16275, MPO, ADAM28, ITIH1, HOXA9, ADAMTS2, RASD2, CABP7, KLHL4,
NPR3, IGFBP5, SLC5A9, FMOD, BCAS4, ATP13A4, GUCY2D, XAF1, RDH12, MYOM3, NECTIN4, MX1, ACAN, SHANK2, LRRC2, PKNOX2, PYGO1, C1QTNF4, MYO1H, ZSCAN4, RP1L1, PSG9, FOXE3, ARL4C, KIAA1671,
EGFL6, IGFL4, PYY2, CD302, MEG8, CALR3, FMN2, FABP1, SPSB1, APOA1, SERF1A, ALB, CRYBG1, CSGALNACT1, ZNF682, BTNL8, L1CAM, TPH2, TM4SF1, SCUBE2, DISC1, TAPBPL, CAPN11, GPX2, CASP4,
FGF8, PAPPA, PRSS2, CEACAM21, MT1H, PKD2L2, CLIP4, RGN, HOOK1, UGT2A3, MMP13, RTN1, GNAL, DENND2A, PLXDC1, SOAT2, CD300C, GAP43, GPC6, ENTPD8, LINC01816, SLC23A3, UACA, HOXC13, ADORA2A,
SELENOV, LOC100130950, WWC1, LRRC43, LRRC32, KATNAL2, H1-6, KLK14, C1orf141, ITIH3, GALNT3, ISX, PCDHGB5, SLC16A10, SP5, OMP, CELF4, PROM1, ADAM22, CDH7, CADPS2, AQP6, SRPX2, GLT8D2, BTN1A1,
ENPP2, DOCK5, VLDLR, PM20D1, OXGR1, SCG5, LMOD2, CSDC2, SYNPO2, LRRN3, CIMIP2C, NLRP10, TFDP3, C6orf141, CCT8L2, HCP5, CRIP1, TAFA5, RPL21P28, TMPRSS13, HECW2, CARMIL3, KASH5, OIT3, LRRTM1,
CASC2, SH2D5, C1orf220, MS4A2, SIGLEC9, CCDC148, JAML, RRAGD, SYCN, SLC38A3, ZBTB32, ZNF516, OGFRL1, SOX15, TMTC1, KCNMA1, TBC1D16, FAM111B, GGNBP1, PLXNA4, BSPRY, QRICH2, SLC2A10, RNF112, LCN6,
JAG1, HUS1B, ENTHD1, TNFRSF9, AKR1D1, ASCL1, GASK1A, PLA2G4D, SPINK1, IGF1, SLC23A1, CEBPE, PRKN, INMT-MINDY4, KHDRBS3, STK32B, PROK2, SERINC4, OR6A2, AHNAK2, TPRXL, REEP1, H2AC20, NACA4P, FCGR3A
